Gene set: NLK knockdown 96h HCC515
Species: Homo sapiens
Database: Enrichr library L1000 Kinase and GPCR Perturbations
Set type: genes differentially expressed after knockdown, knockout, mutation or overexpression of the named gene
Resource: https://clue.io/

Up-regulated or higher (300):
ABCC9, ACTR8, ADAM18, ADAMTS8, ADARB2, ADGB, ADGRF1, ADRA1A, AGR2, AKAP4, AKAP5, ALLC, AMIGO2, AMN, AP2A2, ARL3, ASIC2, ASMT, ATF6B, ATOH1, ATP1B4, ATP2A2, AVPR2, B3GALT1, BAIAP2,
BCL2L10, BFSP2, BTF3, C11orf16, C1QL1, CABP2, CADM4, CARD10, CCAR2, CCDC181, CCDC30, CCDC71, CCDC82, CCHCR1, CCNF, CDC42EP2, CDH15, CDKL1, CELF3, CNNM2, CPSF4, CUL2, CYLC1, DBT, DHX34,
DIAPH2-AS1, DNAAF8, DNAI2, DOP1A, DOT1L, EFCAB6, EHD1, EIF4ENIF1, ELOA2, EMC9, ERBB3, ERC1, ERC2-IT1, EXO5, EXOSC1, FARS2, FAS, FBXL18, FETUB, FGF18, FKBP6, FLRT1, FNDC8, FOXC2, FOXL1,
FOXL2, FOXP3, FUT5, FUT9, FZD8, GAB1, GABARAPL3, GADD45A, GAMT, GCNT2, GFER, GFM1, GIPR, GJA9, GLI2, GLYR1, GNAT1, GNRHR, GP6, GPER1, GPR135, GPR45, GPR75, GRIK3, GRM5,
GSC2, GSG1, GTF2H1, H2AC15, H2AC16, H2BC15, H3C1, H4C1, H4C7, HES2, HMGN5, HNF4G, HNRNPM, HSPA4, HTR7, ID2, IFNA1, IFNA2, IFNA21, IFNA6, IFNA8, IL17RA, IL1RAPL1, IQSEC3, ITGB1BP1,
KATNBL1, KDM4B, KDM5A, KIAA1654, KIF24, KLF17P1, KLHL22, KRT37, KSR1, LAMC3, LDHAL6B, LDHC, LHCGR, LNPEP, LOC100287590, LOC284244, LOC441204, LOC79999, LRAT, LRRC41, LY6G6E, MAML3, MAP1LC3C, MAPK11, MAPK8IP3,
MAT2A, MBL1P, MBTD1, MCPH1, METRN, MLNR, MMP25, MNAT1, MORC2, MOS, MROH9, MTMR8, MTNAP1, MTO1, MUSK, MYF5, MYOD1, NAV3, NLGN3, NLGN4Y, NOS1, NOX3, NR1I3, NUP50, OGFR,
OR10C1, OR1F2P, OR2J2, OR7C1, OR7E19P, OSBPL10, PACC1, PARD3, PAX3, PBRM1, PCDH11Y, PCDHA10, PCDHB17P, PCDHGA11, PCDHGB5, PDE6C, PGK2, PHLDB1, PIN1P1, PLAA, PLCG1, PLEKHH3, PLK3, PLOD3, PPFIA3,
PPP2R1A, PPY2P, PRDM16, PRDM8, PRDM9, PREX2, PRKG2, PRM1, PRMT7, PRR3, PSMA1, PSORS1C1, RAB11FIP3, RAB40C, RASA1, RASAL2, RBFA, RBMXL2, RFNG, RNF8, RNGTT, RPL10A, RPL13, RPL17, RPL19,
RPL3, RPS13, RPS3, RPS6, RPS6KA6, SAA3P, SCFD1, SCN2B, SCN7A, SGCA, SHCBP1L, SIGLEC5, SIGLEC8, SLC12A9, SLC22A17, SLC24A1, SLC25A1, SLC25A28, SLC25A31, SLC25A42, SLC25A46, SLITRK2, SMG6, SMIM2, SNAPC2,
SNRPN, SORCS3, SPACA1, SPATA31C2, SPATA31F2P, SPTBN4, ST3GAL4, TADA2A, TAF6L, TAOK2, TAS2R7, TCP11, TENM4, TEX13A, TEX15, TEX41, TMEM59L, TNNI3K, TNP2, TNXB, TOP3A, TPSG1, TRIM48, TSC2, TSSC4,
TSSK1B, UBE2D2, VENTXP1, VRTN, XCR1, ZC2HC1C, ZCWPW1, ZFY, ZFYVE9, ZHX3, ZKSCAN3, ZKSCAN4, ZKSCAN5, ZNF142, ZNF205, ZNF214, ZNF248, ZNF277, ZNF280A, ZNF391, ZNF480, ZNF613, ZNF771, ZSCAN12, ZWINT

Down-regulated or lower (300):
AAK1, ABCA2, ABCG4, ABL2, ACOX1, ADCYAP1R1, AGO1, AHCYL1, ALOXE3, AMELY, ANXA4, AOC2, AP1B1, APAF1, ARR3, ASTE1, ATF7IP, ATG10, ATP11A, ATPAF2, ATXN3, BMP8B, BOLA1, BRD3, BRD9,
C3, C5AR2, C9orf40, CADPS, CAMK4, CAPN11, CD44, CDC27, CDK16, CELSR3, CENPO, CFAP74, CHRND, CIITA, CLDN9, CLUL1, CNTNAP3B, COL4A3, COLQ, COPS7A, COQ6, CPLANE2, CRABP2, CYBRD1, DCAF15,
DCP1A, DELEC1, DGKE, DKFZP434A062, DLX4, DMP1, DMTN, DNM1, DNM2, DOCK9, DPM2, DPP3, DPY19L1P1, DRD5, DTNB, DYRK1A, E2F4, EDAR, EEF1AKMT2, EMC3, ENOX2, EPB41L5, EPOR, ERICH1, ERP44,
EXOG, EZH1, FAM66D, FGF20, FGF6, FKRP, FLJ11292, FLJ11710, FLT3LG, FN3K, FOXE3, FUT3, GALR2, GAPVD1, GCM1, GDF2, GGTLC2, GNRH2, GOLGA1, GOLT1B, GPR107, GPR4, GPR50, GPRIN2, GRK1,
GRM4, GSTT4, GTF3C2, GTF3C5, GTPBP3, GYPB, HACL2, HAND1, HAUS5, HCFC1, HCRT, HOXC13, HUS1, HYAL4, IBA57, ICAM4, IDUA, IKZF2, IL11, IL23A, INSRR, IPO9, ITGAM, KCNAB3, KCNJ14,
KCNQ1DN, KCTD13, KIF20B, KIR2DS5, KLF1, KLHDC2, KLHL12, KMT2A, KPNA6, KRT23, LAMTOR2, LETM1, LGALS4, LIMK1, LOC100127972, LOC100128640, LOC100507424, LOC100507619, LOC254896, LOC647070, LPCAT3, LYRM9, MAP7D3, MAPK4, MAPKAPK5-AS1,
MEFV, METTL25B, MFAP3, MGMT, MKI67, MMP20, MPP3, MR1, MRPL9, MRPS15, NAA35, NACA, NBR2, NCLN, NEUROD4, NLRX1, NOL12, NRF1, NUP214, OBI1, OPN1SW, OR12D2, OR5I1, PAPOLG, PCDHB1,
PCGF1, PCMT1, PDCL, PDS5B, PHF2, PHF20L1, PI4KB, PIGF, PIK3C2B, PIK3R4, PIP5K1C, PIWIL2, PLEKHM1, PMCHL1, PMS2P3, PMS2P5, PNLIP, POLQ, POLR2J4, POM121, POU6F1, PPIL2, PPP4R3B, PRDM13, PRPF18,
PRRC2B, PSG1, PSG9, PTGS2, PURG, RAB7A, RABEP2, RAP1GAP, RBM26, RBM4, RECK, REG1CP, RENBP, RFC1, RFPL2, RFPL3, RGS7, RIMS2, RIOX2, RNF170, RORB, RPL9, RPLP1, RPS10, RPS2P45,
RRP1B, SCN8A, SETDB1, SFI1, SH2B1, SH2D3C, SH3BP2, SHPK, SIGLEC7, SIK2, SIX5, SLC1A4, SLC26A6, SLC38A7, SLC5A2, SLC5A6, SLC5A7, SLC6A6, SLC7A6, SMARCD1, SMC1A, SMC2, SMG7, SORBS2, SPN,
SSBP3, ST8SIA5, STAM2, STK38, STX17, SURF1, TAF4, TBC1D5, TERF2IP, TEX11, TGFB2, TIMELESS, TMEM209, TMEM214, TNFRSF8, TNR, TNS1, TRAIP, TRAK2, TRIP11, TRMO, TRMT61B, TROAP, TRPM3, TTF1,
UAP1L1, UBE2K, UBIAD1, USP20, USP25, VPS13C, VPS13D, VPS45, VPS50, VPS53, VPS54, VPS72, WAS, WDR4, WDTC1, YIPF4, ZBTB25, ZBTB40, ZIC4, ZNF205-AS1, ZNF236, ZNF506, ZNF669, ZNF783, ZSWIM1
